CPC008 A375 24H-BRD-U88878891-10.0
Homo sapiens, Enrichr library LINCS L1000 Chem Pert

Set type: genes differentially expressed after treatment with a drug or compound
Resource: https://clue.io/

Up-regulated or higher (73):
- DGCR11 (DiGeorge syndrome critical region gene 11)
- CASQ1 (calsequestrin 1)
- SLC27A3 (solute carrier family 27 member 3)
- UMPS (uridine monophosphate synthetase)
- MSX1 (msh homeobox 1)
- ITCH (itchy E3 ubiquitin protein ligase)
- ZNF33B (zinc finger protein 33B)
- P4HA2 (prolyl 4-hydroxylase subunit alpha 2)
- TERF2IP (TERF2 interacting protein)
- CPA2 (carboxypeptidase A2)
- COL10A1 (collagen type X alpha 1 chain)
- MLEC (malectin)
- TFCP2 (transcription factor CP2)
- OLFML2B (olfactomedin like 2B)
- CD4 (CD4 molecule)
- RRN3P1 (RRN3 pseudogene 1)
- RNF19B (ring finger protein 19B)
- WNT6 (Wnt family member 6)
- ITGA2B (integrin subunit alpha 2b)
- CLCNKB (chloride voltage-gated channel Kb)
- IL13RA1 (interleukin 13 receptor subunit alpha 1)
- PPIA (peptidylprolyl isomerase A)
- AASS (aminoadipate-semialdehyde synthase)
- TBC1D1 (TBC1 domain family member 1)
- MARS1 (methionyl-tRNA synthetase 1)
- BRD3OS (BRD3 opposite strand)
- HLF (HLF transcription factor, PAR bZIP family member)
- ATP2C1 (ATPase secretory pathway Ca2+ transporting 1)
- PAGR1 (PAXIP1 associated glutamate rich protein 1)
- KIAA0509
- CFLAR (CASP8 and FADD like apoptosis regulator)
- PPFIBP2 (PPFIB scaffold protein 2)
- FSD1 (fibronectin type III and SPRY domain containing 1)
- OGFOD1 (2-oxoglutarate and iron dependent oxygenase domain containing 1)
- EI24 (EI24 autophagy associated transmembrane protein)
- FOXC2 (forkhead box C2)
- HOMER2 (homer scaffold protein 2)
- KIF22 (kinesin family member 22)
- PATJ (PATJ crumbs cell polarity complex component)
- PPCDC (phosphopantothenoylcysteine decarboxylase)
- IGKC (immunoglobulin kappa constant)
- IMPG1 (interphotoreceptor matrix proteoglycan 1)
- APBB2 (amyloid beta precursor protein binding family B member 2)
- LMO4 (LIM domain only 4)
- HSPA1L (heat shock protein family A (Hsp70) member 1 like)
- EHD2 (EH domain containing 2)
- ARHGEF10 (Rho guanine nucleotide exchange factor 10)
- HTR3A (5-hydroxytryptamine receptor 3A)
- CCND2 (cyclin D2)
- NRIP3 (nuclear receptor interacting protein 3)
- VEGFA (vascular endothelial growth factor A)
- FBLN2 (fibulin 2)
- ASAP2 (ArfGAP with SH3 domain, ankyrin repeat and PH domain 2)
- COPZ2 (coat protein complex I subunit zeta 2)
- UBE2C (ubiquitin conjugating enzyme E2 C)
- HLTF (helicase like transcription factor)
- ATP2A3 (ATPase sarcoplasmic/endoplasmic reticulum Ca2+ transporting 3)
- COX7C (cytochrome c oxidase subunit 7C)
- CACNG4 (calcium voltage-gated channel auxiliary subunit gamma 4)
- IL21R (interleukin 21 receptor)
- PRKX (protein kinase cAMP-dependent X-linked catalytic subunit)
- TULP2 (TUB like protein 2)
- GPHN (gephyrin)
- CACNG5 (calcium voltage-gated channel auxiliary subunit gamma 5)
- UBQLN2 (ubiquilin 2)
- TAFAZZIN (tafazzin, phospholipid-lysophospholipid transacylase)
- ADAMTS8 (ADAM metallopeptidase with thrombospondin type 1 motif 8)
- KRT6A (keratin 6A)
- IFNGR1 (interferon gamma receptor 1)
- RBPJ (recombination signal binding protein for immunoglobulin kappa J region)
- ITGA4 (integrin subunit alpha 4)
- ADD3 (adducin 3)
- IL16 (interleukin 16)

Down-regulated or lower (77):
ADM, ADSS2, AGBL2, AGL, ANXA2P1, ANXA2P2, APBB2, APOE, ARHGAP25, ASB1, ASPH, BNC1, C6orf62, CACNB1, CCL5, CD3E, CD4, CDV3, CES3, CHIC2, COLGALT2, CREBBP, CREBZF, CTAG2, CTNNA1,
DDR2, DEPDC5, DKK3, DLD, DPY19L2P2, DUSP3, DUSP4, DYNC2LI1, EHMT1, EIF1AX, ELAVL4, EPHA3, EPS8, ESR1, FH, FMO2, GAPDH, GAR1, GFI1B, GML, HADHB, HFE, HK1, HNRNPH2, IGFBP1,
ITGB3, KCNN2, LRRC41, LSR, MAPKAPK5, MELK, MYL9, NDUFS3, NPBWR2, NPRL3, PEBP1, PIN1, PLEKHH3, PMP22, RPL23AP7, RUVBL1, TGFB3, TMCO1, ZMIZ1, ZNF586, ZNF783, ZNF787, ZNF79, ZNHIT2, ZNHIT3,
ZNHIT6, ZSCAN12
